Perturbed factor: CDC25A (DataSet_03_041)
Species: Homo sapiens
Database: KnockTF
Method: differential expression after knockdown or knockout of a transcription factor or cofactor; direction is not given

Most changed genes, in the source's order (500):
FGF13, IFI44L, AGR3, SAMD9, TRIM16, SCUBE2, IFI44, HMCN1, BST2, UBE2M, IFIT1, IFI27, CMPK2, OPHN1, ERRFI1, SYBU, PSMB8, IFIT3, CCDC83, CRISP3, BAX, DDX60, COL3A1, KRT6A, RPS11,
HERC5, NTN4, CEACAM6, S100P, CDCA7L, CALCR, RLN2, DSCR8, PSMB9, SLC2A10, CAV1, ELAPOR1, ATP6V0A4, OAS2, UBE2L6, AKR1C3, GRB14, CSGALNACT1, SPRR1B, ABCA12, FHL1, SHFL, SLC39A7, KLK11, MX2,
SH3BGRL, ITM2A, BMP5, PLCB4, AGR2, CSTA, ARRDC3, NMU, TMEM123, TRANK1, TNFSF10, GALNT7, PKIA, C6orf141, AMT, CTHRC1, STT3A, NMI, PIP5K1A, USP18, KCNE4, UGDH, PCDHB14, LSM2, UBE2E2,
CALB2, N4BP3, PARP12, IFIT2, MAP4K3, AP1S1, GRHL3, HS3ST3A1, MUCL1, ARNT2, ATP6V1A, FBLN2, PAPSS2, UGT2B15, NUDT13, FAS, ATP8B2, SP110, OAS1, PARP9, ALOX15, PCDH8, MEFV, KLF4, IFITM1,
ARRDC4, XAF1, HINT3, TIMM50, ZNF251, NFKBIZ, CYP1B1, KRT20, SASH1, DOK5, SULF1, C1orf210, COL5A2, LOXL1, SNX8, TPK1, RIGI, AGBL2, ISG15, IRX4, ZNF646, PCP4, EIF4EBP1, CES1P1, CDH18,
FAT1, RBM14, CDRT15, SLC3A2, ATAD3C, HERC6, PSAT1, SLC22A15, PRICKLE3, STEEP1, STIP1, DPY19L2P4, SLC16A14, FILIP1L, TCF15, HMGCS1, NUPR1, MACC1, LAMP3, LGALS3BP, BLNK, KRT80, NCKAP5, ASCL1, LOC283335,
SCNN1B, DSP, ANXA1, LYN, PHGDH, EPRS1, STAT1, UCMA, CLDN5, LDHD, CAPN2, LRFN1, FAM153A, SOX9, CYFIP2, MAP2, RAP2C, THOC6, APOD, FBXO17, PLAG1, CEBPE, VRTN, SCIN, PRRG1,
RFXAP, DRD1, SGPP2, GPR137C, PARD6A, JSRP1, RELT, GCHFR, UAP1L1, TOMM22, SLC12A5, TOP1, GBP3, PKIB, NUP43, ZMAT4, CPE, SLC1A5, H2BC17, LENG1, TFF3, PXDN, UBE2T, TIMP2, ALDH3A1,
SGMS1, ROM1, PPID, HOMER1, MBOAT1, EFNB1, GPR87, PTMS, HNRNPA1, MAP3K14, TRIB2, KIF22, TMEM54, EBI3, MIR10A, RAMP3, BAIAP2L2, ADGRD2, AHSA1, MOCS3, FZD6, FSCN2, FKBP10, ADA, WIPI1,
GPT2, SP100, CLDND2, EIF3I, SCD5, SDCBP, SLC7A11, NAT1, COL4A6, SRM, GLCE, HACD2, MAT2A, AMIGO2, SPATA18, ITGAV, SOX2, SOAT1, OAS3, TIMM8A, SGMS2, BNIP3L, SUPT16H, SNAPC2, FLJ37201,
GNL3L, YKT6, WWP1, C14orf132, EIF6, IQCC, HOXC11, EML1, ZCCHC24, SDR16C5, S100A16, NPY5R, TAP1, BAK1, TRAPPC5, MTFMT, PI16, SELL, MIR142, GALK1, LYSMD3, DNAJC14, PTGES2, MATK, SLITRK6,
TCEAL8, ARHGAP10, SOD3, UFSP1, SETBP1, TMEM87B, UTP20, CLIC3, H2BC21, ATF4, NLRC5, TFAP2C, RND3, NBPF4, MACROH2A2, PSMC3, CBS, ELK3, GPI, HYOU1, MCM3, PLS1, SHMT2, TOMM40, ADAD2,
OTX1, OPTN, WFDC10A, SLC7A1, CST9L, MATN3, FCN3, YPEL3, PYDC1, NELL2, SEPT5-GP1BB, RDX, TMEM45A, ASNS, PSPH, MATCAP1, DUSP6, TTC8, NYX, CORO2A, MRPL54, WDR76, NTHL1, CDK2AP2, UPK3A,
RFPL3, ATL1, PRICKLE2, DLX3, UBE2E3, ANKRD39, NDUFB7, CEACAM5, PEX5, TMEM140, H4C8, CXCR3, HAUS7, HAPLN1, ISOC2, PMS2P2, KLF10, S100A1, CENPV, ANKS4B, SH2D4A, MYH10, RPPH1, MTA1, PCDHA10,
EYA2, GTF2H2B, VANGL1, EXOSC4, COXFA4L3, EIF2B3, GPR176, PNKP, RPTOR, SPDYE2, NXPH4, CENPH, HMGN5, CTSH, RAB4B, NONO, TTC14, DDX60L, EIF4G1, TRIM22, B3GALNT1, POLR3D, TNFRSF1A, SNX31, CDC6,
MRPL11, NPY1R, INPP5E, NPAS1, TAP2, SYCP2, ARMC5, IFNB1, CBR1, ANKRD23, S100A14, H2BC4, PLEKHN1, SERPINA3, C2CD4A, DLST, TAF1D, DNAAF11, COPE, HAX1, TPST2, DAPL1, GTF2I, SLC50A1, DCP1B,
CLPP, FLNC, ALDOC, SELENOO, PCK2, CAMK1, ZNF528, RGS16, S100A2, TRUB2, CEMP1, RNF149, CCL17, RGL1, FBRS, QPRT, CHUK, SSC5D, RIPK4, SLC41A2, HLA-C, CCDC87, RBM43, KTN1, LOC257396,
IGFBP6, MAP4K2, GPX7, DNAJC17, PLSCR1, SMAD1, ERI3, PSENEN, LOC155060, CALCOCO1, SCT, PAM16, EPN3, SH3GL3, TMEM160, SNRNP40, ZNF669, GMPR, KAT2B, ZXDA, RSPH1, PDE1A, MICB, TLE2, PSG7,
PPP1CA, CASP7, BATF, UBE2S, CHI3L2, MCM4, CAPN8, PRCC, CDK5, EMD, MT1X, WDR24, GPRIN3, MUC1, ZDHHC7, TM4SF1, MAPK8IP2, CD36, PDZK1, HPDL, THBD, FGF23, APRT, ZNF222, CBLL1,
RFC2, MX1, PFKFB3, NDUFS7, MAP3K12, RTP4, PTGER4, SLC16A1, GFPT2, FOXF1, RPS6KC1, NRIP1, EXOSC5, IL10RA, SERTAD3, CA2, ASPHD1, KCNK2, MRPL17, CTNND2, SPATA46, LYPD6B, CLSTN2, PDIK1L, IKBIP
